# MUTYH

Organism: Homo sapiens
Source: Harmonizome dataset CM4AI KOLF21J CRISPRi Gene Perturbation Atlas
Set type: gene perturbation
Association: gene-gene perturbation associations by differential expression of gene A following perturbation of gene B
Measurement: gene expression by RNA-seq

mutY homolog. This gene encodes a DNA glycosylase involved in oxidative DNA damage repair. The enzyme excises adenine bases from the DNA backbone at sites where adenine is inappropriately paired with guanine, cytosine, or 8-oxo-7,8-dihydroguanine, a major oxidatively damaged DNA lesion. The protein is localized to the nucleus and mitochondria. Mutations in this gene result in heritable predisposition to colon and stomach cancer. Multiple transcript variants encoding different isoforms have been found for this gene. [provided by RefSeq, Jul 2008] (NCBI Entrez Gene Database, 4595)

Increased expression (248):
ZNF582, DUXB, XAF1, CELF3, CELF6, TRIM15, TSGA13, ATG9B, RAX, DDN, NOD2, OR10A4, HPCAL4, ROBO4, SIX3, TMPRSS11A, RNF17, SLC6A18, AGTR1, LURAP1L, NAPSA, SLC6A4, SLC6A1, VTN, GPR162,
ACCS, HSD3B7, ACOT12, ADH6, BMP3, BMP5, CHRNB3, TPPP, TNFSF4, KCNU1, HIC1, SLC22A9, GAD1, B3GNT9, TTLL2, TNFSF13, HCRTR2, C11orf87, CXCL2, ADAMTSL2, PTGER3, C1orf141, LCN12, SLC28A3, KHDC3L,
KIAA2012, FGF4, SPMIP10, PNLIPRP2, TRPC7, ADGRG7, RCVRN, RHCG, DUSP9, PKD2L1, SMLR1, OR6F1, TREX2, ASB4, PCDHGA9, SPATS1, CIROZ, LOC114841035, EXOC1L, RAMACL, C20orf204, SMIM31, MUCL3, UBE2L5, GARIN6,
H1-8, TERB1, GATA4, CLEC6A, MIA, REC114, BHLHA9, C1orf167, OR51B5, ITK, IFIT2, DMP1, RAB44, PLCXD3, FRMD7, SH3TC2, PRRT4, MLANA, MROH5, PLEK2, PTH, SAA4, SBSN, NPFF, PRR19,
PRR18, KCNT1, C1QL3, ELAC1, FAM81B, MAEL, NPPA, HTR1B, AMH, ENDOU, CCDC152, AKR1B15, ARHGAP20, DNAJB13, VAX1, TIGIT, C9orf57, AZIN2, FZD1, IDI2, ATP10B, FOSB, CRHBP, NBPF8, CLIC5,
KCNS1, LRP3, CLEC4C, IL36R, GABRR3, ODF4, ENTPD8, PCDHGA4, APBB1IP, P2RY13, KLK15, SLC6A12, CXCR3, LHX2, CALR3, KLF5, CHIT1, SERPINI2, CATIP, AKNAD1, THBD, POU3F3, TWIST1, TCAP, IFNE,
PFN4, RIBC1, TGM7, CYSLTR1, IFITM10, LANCL3, STOML3, IL17D, GREM1, ORM2, KIF19, IRX3, DBH, DRC1, OR52N5, TMPRSS15, PTPN7, THEM5, ASAH2, GLT6D1, GAS2L2, ANKRD2, SIGLEC15, FUT3, SNTN,
IL10RA, CDC42EP1, TGFB3, SRRM5, G0S2, RNF38, INHA, LARGE1, CD58, PLCG1, GPRIN1, DSEL, HEXIM1, RGS6, GREB1L, POU3F1, SPINK8, NALF1, SYP, EMC3, CELF2, RPS27L, SHROOM3, PRSS3, ALK,
ANO3, GIPR, AGAP5, NAP1L5, PCDH9, DNAH2, SGCZ, HSPA12B, CNGB3, ZSWIM1, MCF2L2, PTCHD1, GDAP1, KRIT1, COLEC10, CDK11B, NFAT5, ADGRD1, ZNF646, ZNF561, DCAF1, SLC75A1, VPS26A, DYNC1I2, DNAJC24,
DNAJC17, TSPAN18, RBM39, RPS6KB2, NTM, GSS, NOMO2, PRKAB2, MAPK1, CALCOCO1, SCN9A, WBP2, PDE10A, PTN, MICOS13, STAG1, SRP9, TERF2IP, MSI1, CEP131, SGCB, AKAP12, MCM8

Decreased expression (135):
- AADAT (aminoadipate aminotransferase)
- TRIM69 (tripartite motif containing 69)
- ZBTB12 (zinc finger and BTB domain containing 12)
- TBX10 (T-box transcription factor 10)
- NMI (N-myc and STAT interactor)
- HPCA (hippocalcin)
- PLXDC1 (plexin domain containing 1)
- PAQR6 (progestin and adipoQ receptor family member 6)
- MICAL2 (microtubule associated monooxygenase, calponin and LIM domain containing 2)
- EPSTI1 (epithelial stromal interaction 1)
- PLAAT5 (phospholipase A and acyltransferase 5)
- CPT1B (carnitine palmitoyltransferase 1B)
- PTGER4 (prostaglandin E receptor 4)
- EDN1 (endothelin 1)
- ARG1 (arginase 1)
- NLRC3 (NLR family CARD domain containing 3)
- IL18R1 (interleukin 18 receptor 1)
- LCN10 (lipocalin 10)
- TRDN (triadin)
- LRRC39 (leucine rich repeat containing 39)
- GPRASP1 (G protein-coupled receptor associated sorting protein 1)
- GPER1 (G protein-coupled estrogen receptor 1)
- RAB3IL1 (RAB3A interacting protein like 1)
- NFE2 (nuclear factor, erythroid 2)
- GRM2 (glutamate metabotropic receptor 2)
- NWD1 (NACHT and WD repeat domain containing 1)
- MYL3 (myosin light chain 3)
- GRHL3 (grainyhead like transcription factor 3)
- UPK2 (uroplakin 2)
- ADRA2A (adrenoceptor alpha 2A)
- ZNF446 (zinc finger protein 446)
- GPR85 (G protein-coupled receptor 85)
- PLAC1 (placenta associated 1)
- LSMEM1 (leucine rich single-pass membrane protein 1)
- SPACA9 (sperm acrosome associated 9)
- GGACT (gamma-glutamylamine cyclotransferase)
- LTB (lymphotoxin beta)
- CHRNA4 (cholinergic receptor nicotinic alpha 4 subunit)
- FAM78A (family with sequence similarity 78 member A)
- CD96 (CD96 molecule)
- H1-1 (H1.1 linker histone, cluster member)
- H2BC8 (H2B clustered histone 8)
- EMP1 (epithelial membrane protein 1)
- FOS (Fos proto-oncogene, AP-1 transcription factor subunit)
- TMEM253 (transmembrane protein 253)
- PLAGL1 (PLAG1 like zinc finger 1)
- DDX59 (DEAD-box helicase 59)
- SUCLA2 (succinate-CoA ligase ADP-forming subunit beta)
- PSMB5 (proteasome 20S subunit beta 5)
- WDR43 (WD repeat domain 43)
- PCBP1 (poly(rC) binding protein 1)
- NUDT1 (nudix hydrolase 1)
- SRSF11 (serine and arginine rich splicing factor 11)
- P2RX5 (purinergic receptor P2X 5)
- SLC4A8 (solute carrier family 4 member 8)
- SRSF3 (serine and arginine rich splicing factor 3)
- ZFP69B (ZFP69 zinc finger protein B)
- UCHL5 (ubiquitin C-terminal hydrolase L5)
- EFCAB7 (EF-hand calcium binding domain 7)
- TMEM131 (transmembrane protein 131)
- RCN3 (reticulocalbin 3)
- COG4 (component of oligomeric golgi complex 4)
- ARPC5L (actin related protein 2/3 complex subunit 5 like)
- CDC6 (cell division cycle 6)
- TMEM101 (transmembrane protein 101)
- PANX2 (pannexin 2)
- FAM156A (family with sequence similarity 156 member A)
- TFF3 (trefoil factor 3)
- SCD5 (stearoyl-CoA desaturase 5)
- CNGA4 (cyclic nucleotide gated channel subunit alpha 4)
- FIBCD1 (fibrinogen C domain containing 1)
- SNX5 (sorting nexin 5)
- SMAD5 (SMAD family member 5)
- UBE3D (ubiquitin protein ligase E3D)
- LRRC41 (leucine rich repeat containing 41)
- HCN1 (hyperpolarization activated cyclic nucleotide gated potassium channel 1)
- VSIG10 (V-set and immunoglobulin domain containing 10)
- NELL2 (neural EGFL like 2)
- AP1S3 (adaptor related protein complex 1 subunit sigma 3)
- ACOT8 (acyl-CoA thioesterase 8)
- KAT8 (lysine acetyltransferase 8)
- DUSP7 (dual specificity phosphatase 7)
- SIRT4 (sirtuin 4)
- PTGES3L (prostaglandin E synthase 3 like)
- IL23A (interleukin 23 subunit alpha)
- LGMN (legumain)
- STK39 (serine/threonine kinase 39)
- F12 (coagulation factor XII)
- PPP1R36 (protein phosphatase 1 regulatory subunit 36)
- DDIT3 (DNA damage inducible transcript 3)
- TMEM276 (transmembrane protein 276)
- SAR1B (secretion associated Ras related GTPase 1B)
- VPS26C (VPS26 endosomal protein sorting factor C)
- QRFPR (pyroglutamylated RFamide peptide receptor)
- WIF1 (Wnt inhibitory factor 1)
- ZNF597 (zinc finger protein 597)
- C1QTNF12 (C1q and TNF related 12)
- FBLN5 (fibulin 5)
- NYAP1 (neuronal tyrosine phosphorylated phosphoinositide-3-kinase adaptor 1)
- TOMM20 (translocase of outer mitochondrial membrane 20)
- TTC38 (tetratricopeptide repeat domain 38)
- LITAF (lipopolysaccharide induced TNF factor)
- CCDC34 (coiled-coil domain containing 34)
- SLC9A6 (solute carrier family 9 member A6)
- RARRES1 (retinoic acid receptor responder 1)
- SARM1 (sterile alpha and TIR motif containing 1)
- MTOR (mechanistic target of rapamycin kinase)
- SART1 (spliceosome associated factor 1, recruiter of U4/U6.U5 tri-snRNP)
- UNK (unk zinc finger)
- CCDC6 (coiled-coil domain containing 6)
- DPH5 (diphthamide biosynthesis 5)
- CERS6 (ceramide synthase 6)
- ZMYM2 (zinc finger MYM-type containing 2)
- NR6A1 (nuclear receptor subfamily 6 group A member 1)
- SLC25A13 (solute carrier family 25 member 13)
- DHX32 (DEAH-box helicase 32 (putative))
- THOC6 (THO complex subunit 6)
- DGAT1 (diacylglycerol O-acyltransferase 1)
- SCARB1 (scavenger receptor class B member 1)
- ALDOC (aldolase, fructose-bisphosphate C)
- TYW1B (tRNA-yW synthesizing protein 1 homolog B)
- TMC6 (transmembrane channel like 6)
- LRRC20 (leucine rich repeat containing 20)
- RPL4 (ribosomal protein L4)
- EIF2B1 (eukaryotic translation initiation factor 2B subunit alpha)
- DDX25 (DEAD-box helicase 25)
- ZNF692 (zinc finger protein 692)
- NSUN5 (NOP2/Sun RNA methyltransferase 5)
- TMCC3 (transmembrane and coiled-coil domain family 3)
- UQCC3 (ubiquinol-cytochrome c reductase complex assembly factor 3)
- EPHB6 (EPH receptor B6)
- KMT2A (lysine methyltransferase 2A)
- ZNF546 (zinc finger protein 546)
- SEPTIN5 (septin 5)
- MUTYH (mutY DNA glycosylase)
